Marrow-Derived Treated 15D-Pgj2 15D-Pgj2-Pc GSE85931 2
Mus musculus, Enrichr library RNAseq Automatic GEO Signatures Mouse

Study: GSE85931
Set type: genes differentially expressed between conditions of a GEO RNA-seq study

Up-regulated or higher (250):
A530064D06RIK, Aars1, Abcb6, Abcc1, Abcc5, Abhd4, Acadvl, Acss2, Adrm1, Afp, Agl, Ahsa1, AI314180, Akr1c13, Aldoa, Als2, Ampd3, Ankrd28, Ankrd33b, Anxa7, Aox1, Por, Arih1, Arrdc4, Atad2,
Atf4, Atp6v1a, Atp6v1h, Bach1, Bag3, BC005537, Blvrb, Cacybp, Cat, Cbr3, Ccdc117, Cct3, Cdkn2b, Cds2, Chordc1, Chpf2, Cipc, Clec4d, Clec4n, Clk4, Cltb, Creg1, Cyb5a, Dapk1, Dedd2,
Dennd4c, Dnaja1, Dnajb1, Dnajb2, Dnajb4, Dync1h1, E2f6, Eaf1, Ednrb, Eif5, Eprs1, Esd, Etfrf1, Ext1, Ezr, Fam219a, Fbxo30, Flywch1, Fth1, G6pdx, Gaa, Gabarapl1, Gadd45g, Gclc, Gclm,
Gdf15, Ggt5, Gm7816, Gm8797, Gss, Gstm1, Gsr, Hapstr1, Hgs, Hmox1, Homer3, Hsp90aa1, Hsp90ab1, Hspa1a, Hspa1b, Hspa4l, Hspa8, Hspd1, Hsph1, Htatip2, Hvcn1, Ibtk, Id2, Ifrd1, Impact,
Ipo13, Jag1, Kansl2, Kcmf1, Kcnab2, Kcnk13, Kctd9, Kdm2a, Kdm3a, Klhl21, Kmt2d, Lancl3, Lipa, Lrp8, Lrrfip2, Luc7l, Ly9, Mafg, Map1a, Map2k3, Mcoln2, Mdm2, Mgat4b, Midn, Mlkl, Mmp19,
Mocos, Mrtfb, Nampt, Napb, Nck2, Nploc4, Nr2c2ap, Nsfl1c, Oser1, Osgin1, Pafah2, Panx1, Pdlim7, Pgd, Phf1, Pkm, Plaa, Plk2, Plk3, Plpp3, Ppfibp2, Ppp1r15a, Prdx1, Prdx6, Procr,
Prr13, Psma1, Psma4, Psma5, Psma7, Psmb3, Psmb4, Psmb5, Psmc1, Psmc2, Psmc3, Psmc4, Psmc5, Psmc6, Psmd1, Psmd11, Psmd12, Psmd14, Psmd2, Psmd3, Psmd4, Psmd5, Psmd7, Psme4, Ptafr,
Ptges3, Ptgr1, Rabep1, Rad23b, Raf1, Rhob, Riok3, Rit1, Rmc1, Rnf128, Rusc2, Safb2, Samd4b, Sec24d, Spic, Sh3d19, Sh3gl1, Slc16a9, Slc25a33, Slc2a1, Slc38a2, Slc3a2, Slc40a1, Slc48a1, Slc7a11,
Smcr8, Spen, Sqstm1, Srsf2, Srxn1, St13, Stip1, Stxbp5, Sumf2, Taldo1, Tanc2, Tbc1d23, Tbcel, Me1, Tcp11l1, Tmt1a, Treml4, Treml6, Trib3, Tshz1, Ttc39c, Tuba4a, Tubb4b, Tubgcp4, Txnl1,
Txnrd1, Ubap1, Ubb, Ubc, Ube2o, Ube4b, Ubr3, Ubr4, Ubxn4, Ufd1, Unkl, Vcp, Whamm, Ypel5, Ywhag, Zc3h12c, Zfand2a, Zfand5, Zfp142, Zfp746, Znrf1, Zrsr2-ps1, Zscan29, Zwint

Down-regulated or lower (250):
Rnpep, Ly6e, Hck, Rtp4, Mtr, Samd9l, Serp1, Itgal, Rigi, B3galnt1, Lox, Cmklr1, P2rx7, Marcksl1, H2-T24, Stat1, Col1a2, Il16, Btg2, Mx1, Rin3, Nfkbiz, Csk, Adgre5, Parp12,
Frmd4b, Trim21, Ifi211, Efhd2, Col4a1, Hba-a2, Krt14, Calr, Hk2, Irgm1, Lbh, Dpysl2, Cnksr3, Vsir, Rnf213, Nrros, Znfx1, C5ar1, Pik3cg, Slamf9, Itga4, Gbp6, Sema7a, Notch2, Foxp1,
Clec12a, Tpst1, Ptpn6, Krt71, Trib1, Cd72, Cnn2, Spn, Daxx, Stra6, Ifit2, Trim25, Fgl2, Adcy7, Tmem51, Myh11, Tor3a, Pim2, Parp14, Myo1e, Dtx3l, Fcgr1, Ndrg1, Rgl1, Gvin3,
Tlr9, Oasl2, Tchh, Zeb2, Trex1, Krt79, C3ar1, Pycard, AIM1, Zc3h12d, Oas3, Coro1a, Parp9, Tnfrsf13b, Ifi47, Camkk2, Tet3, Sgk1, Dsp, Gbp7, Cd2ap, Ccr5, Gas7, Slfn2, GM10800,
Tgtp2, Sh3bp1, Sirpb1a, Col1a1, Igtp, Pnp, AI607873, Oas1g, Krt17, Rin2, Actb, Maf, Txnip, Cyrib, Cd47, Lyn, Rtl5, Gbp9, Irf1, Krt10, Rap1b, Themis2, Igf2, Pip4k2a, Tpcn1,
Isg15, Asb2, Ccnd1, Cyfip1, Abca1, Iigp1, Ms4a6c, Itsn1, Tifab, Ifit3b, Zfp710, Rasgrp1, Actr3, GM10722, Fcgr4, Cyth4, Oas1a, Ifit3, Xaf1, Iigp1c, Krt25, Sirpa, Fam107b, Siglec1, Sla,
Myo1g, Ahnak, Mcl1, Evi2a, Trim34a, P2ry6, Krt5, Loricrin, Ifi204, Irgm2, Gm12250, Lrp1, Ms4a6b, Kcnn4, Kctd12, Zbp1, Raver2, Nab2, Rgs2, Abcd1, Itpkb, Ehd4, Rsad2, Ube2l6, Slfn5,
Irf2, Dusp7, Wasf2, Zfp217, Gcnt1, Znrf2, Eln, Irak3, Krt27, Heg1, Cmpk2, Sesn1, Plxnb2, Frmd4a, Sema4c, Fam111a, Bcl3, mt-Nd2, Pou2f2, Ikzf1, Tbc1d8, Hs6st1, Sdc3, Tagap, Neurl3,
Xylt2, Zfp36l1, Tent5a, Nfatc2, Dhx58, Lgals9, Card11, Ctsc, Stat2, Slc28a2, 9930111J21Rik1, Arhgap25, Tnfaip8, Zcchc24, Hivep2, Fnbp1l, Rab3il1, Pik3cd, Pid1, Col3a1, Flg, GM10717, Gm5431, Jade2, Sik1,
GM10801, Arid4a, Fcrl2, Myd88, Gpr65, Itga9, Usp18, Tgs1, Tap1, Sparc, Mrtfa, Ppp1r9b, 9930111J21Rik2, Slc45a4, Uba7, Ltbp4, Il10ra, Gatm, Krt1, Mafb, Akap13, Ifit1, Arrdc3, Emilin2, Gbp5
